CRCGN015_MCF10A.WT.HP_24H:G02
Homo sapiens, Harmonizome dataset Carcinogenome Chemical Perturbation Carcinogenicity Signatures

nifedipine 33.66 um perturbation at 24 h in MCF10A.WT.HP (Carcinogenome)

Set type: small molecule perturbation
Association: gene-small molecule perturbation associations by differential expression of gene following small molecule perturbation
Measurement: gene expression by L1000 assay

Increased expression (6):
RELB MPC2 TIMM22 POLD4 MKNK1 CASP2

Decreased expression (9):
- RPIA (ribose 5-phosphate isomerase A)
- GDF15 (growth differentiation factor 15)
- PLP2 (proteolipid protein 2)
- ALDOC (aldolase, fructose-bisphosphate C)
- TUBB6 (tubulin beta 6 class V)
- FAIM (Fas apoptotic inhibitory molecule)
- CDKN1B (cyclin dependent kinase inhibitor 1B)
- MCM3 (minichromosome maintenance complex component 3)
- MTERF3 (mitochondrial transcription termination factor 3)
